Gene set: clozapine-2689
Species: Homo sapiens
Database: Harmonizome dataset CMAP Signatures of Differentially Expressed Genes for Small Molecules
Set type: small molecule perturbation
Association: gene-small molecule associations by differential expression of gene following small molecule perturbation
Measurement: gene expression by microarray

Increased expression (98):
HDAC7, CALD1, BTF3P11, CDKN1C, SNAP25, SCUBE3, STMN4, KCNN1, RLN1, ADAM22, SYT13, TESK1, SYT5, EBF2, SUSD5, ISG20, PPIA, KCNJ13, MTUS1, PHF24, FUBP1, TMEM63A, UGT2B17, IGFBP5, TRD,
SRPK3, NEFM, GALNT3, TIAM1, TSPAN2, SUGCT, ADGRF5, DLGAP4, CABP1, DGKE, STX11, FBXO40, ZFHX3, PHKG1, HUS1, FAM30A, HOXD13, SLC11A1, NFKBIB, PARP3, ACRV1, H2BC11, SDHB, STX7, E2F2,
SMG7-AS1, RFC1, KRT14, PADI4, STAM2, INCENP, GUCA2B, KMT2A, DGCR8, TPMT, CASR, MUC6, TLX3, EDA, BMP8B, KCNH6, PKP3, ICOS, MAU2, IL36RN, PDE4DIP, C5AR1, ZNF385D, CPN2, IGHM,
GC, C1orf105, STX5, ABAT, PRSS21, GPR37L1, ZPR1P1, SERPINE1, KCNE2, SPRR2B, CEACAM7, EPHB2, SIGLEC8, SLC6A20, NUDC, FABP6, CLDN1, ONECUT1, LLGL1, HTR7P1, SLC9A2, TNFRSF11B, CD59

Decreased expression (97):
- ZBTB6 (zinc finger and BTB domain containing 6)
- GPR3 (G protein-coupled receptor 3)
- SLC68A1 (solute carrier family 68 member 1)
- PLA2G7 (phospholipase A2 group VII)
- FAM131A (family with sequence similarity 131 member A)
- SCRN3 (secernin 3)
- IFT56 (intraflagellar transport 56)
- LY6E (lymphocyte antigen 6 family member E)
- TNFRSF8 (TNF receptor superfamily member 8)
- PLA2G15 (phospholipase A2 group XV)
- MLC1 (modulator of VRAC current 1)
- CD160 (CD160 molecule)
- VEZT (vezatin, adherens junctions transmembrane protein)
- EHD3 (EH domain containing 3)
- PGP (phosphoglycolate phosphatase)
- MYOC (myocilin)
- FAM53B (family with sequence similarity 53 member B)
- CLGN (calmegin)
- TFAP4 (transcription factor AP-4)
- MDM4 (MDM4 regulator of p53)
- DNM3 (dynamin 3)
- TXLNG (taxilin gamma)
- RPL13P5 (ribosomal protein L13 pseudogene 5)
- APOBEC3C (apolipoprotein B mRNA editing enzyme catalytic subunit 3C)
- CLIP2 (CAP-Gly domain containing linker protein 2)
- ENO3 (enolase 3)
- USP32 (ubiquitin specific peptidase 32)
- MTHFSD (methenyltetrahydrofolate synthetase domain containing)
- ZNF768 (zinc finger protein 768)
- ZNF528 (zinc finger protein 528)
- DSCAM (DS cell adhesion molecule)
- SEMA4D (semaphorin 4D)
- LIG4 (DNA ligase 4)
- EGR3 (early growth response 3)
- GTF2IRD1 (GTF2I repeat domain containing 1)
- RBFOX1 (RNA binding fox-1 homolog 1)
- CGA (glycoprotein hormones, alpha polypeptide)
- BNC2 (basonuclin zinc finger protein 2)
- P2RY11 (purinergic receptor P2Y11)
- GUCA2A (guanylate cyclase activator 2A)
- PRDM12 (PR/SET domain 12)
- PRKCZ (protein kinase C zeta)
- MICOS10P1 (MICOS10 pseudogene 1)
- MYBL1 (MYB proto-oncogene like 1)
- GPATCH2L (G-patch domain containing 2 like)
- NFKBIL1 (NFKB inhibitor like 1)
- FARP2 (FERM, ARH/RhoGEF and pleckstrin domain protein 2)
- TRAPPC14 (trafficking protein particle complex subunit 14)
- CD79B (CD79b molecule)
- PPP1R3C (protein phosphatase 1 regulatory subunit 3C)
- RNF25 (ring finger protein 25)
- SLC7A9 (solute carrier family 7 member 9)
- DDX60 (DExD/H-box helicase 60)
- TMEM53 (transmembrane protein 53)
- ACTR8 (actin related protein 8)
- HSD3B2 (hydroxy-delta-5-steroid dehydrogenase, 3 beta- and steroid delta-isomerase 2)
- CCL27 (C-C motif chemokine ligand 27)
- UNC13A (unc-13 homolog A)
- ADGRE3 (adhesion G protein-coupled receptor E3)
- GNB1L (G protein subunit beta 1 like)
- PYGB (glycogen phosphorylase B)
- MTARC1 (mitochondrial amidoxime reducing component 1)
- TEDC2 (tubulin epsilon and delta complex 2)
- FBXL2 (F-box and leucine rich repeat protein 2)
- SPATA2L (spermatogenesis associated 2 like)
- RNF122 (ring finger protein 122)
- SH3BGR (SH3 domain binding glutamate rich protein)
- TUBA3C (tubulin alpha 3c)
- ZNF276 (zinc finger protein 276)
- GID4 (GID complex subunit 4 homolog)
- DFFB (DNA fragmentation factor subunit beta)
- TBKBP1 (TBK1 binding protein 1)
- INA (internexin neuronal intermediate filament protein alpha)
- CDKL1 (cyclin dependent kinase like 1)
- H2AC14 (H2A clustered histone 14)
- FGF6 (fibroblast growth factor 6)
- SLC22A5 (solute carrier family 22 member 5)
- HOXB9 (homeobox B9)
- MTERF4 (mitochondrial transcription termination factor 4)
- TAOK1 (TAO kinase 1)
- RSPH14 (radial spoke head 14 homolog)
- A2M (alpha-2-macroglobulin)
- G0S2 (G0/G1 switch 2)
- SLCO2A1 (solute carrier organic anion transporter family member 2A1)
- IBSP (integrin binding sialoprotein)
- SALL2 (spalt like transcription factor 2)
- GPC1 (glypican 1)
- EXO5 (exonuclease 5)
- MRAS (muscle RAS oncogene homolog)
- POLR3F (RNA polymerase III subunit F)
- TRAF2 (TNF receptor associated factor 2)
- ZNF711 (ZFX family zinc finger ZNF711)
- NFE2L3 (NFE2 like bZIP transcription factor 3)
- MLPH (melanophilin)
- IDI2-AS1 (IDI2 antisense RNA 1)
- SLC22A14 (solute carrier family 22 member 14)
- TPM3 (tropomyosin 3)
